# fluorocurarine-6083

Organism: Homo sapiens
Source: Enrichr library Old CMAP
Set type: genes differentially expressed after treatment with a drug or compound
Resource: http://www.broadinstitute.org/cmap/

Up-regulated or higher (100):
ACKR2, ADAMTS13, ADAMTS20, AHSP, AMH, ARHGEF10, ASB1, BTG3, C1orf54, CA4, CACNG1, CAMKV, CD200, CFAP68, CLCN6, COL4A2, CRTC1, CRYBG2, CSF1, CTSO, CYP2C9, DCAF4, DPP4, EDA, EFR3B,
FAIM2, FLRT2, FUT6, GH1, GNA14, GNG7, GRIN2A, GUK1, HAND1, HBD, HCG4, HFE, HOXB5, HSF2BP, IL24, ITGB3, ITPK1, ITPKA, KCNB1, KCNMB1, KLHL18, KRT37, LAMP1, LCOR, LILRB3,
LPAR4, LTBP4, LY9, MAP1A, MAP2K7, MAPK8IP1, MX1, MYF5, NPHP1, NR5A2, NXPE4, OR2B2, OR2B6, PAX4, PCDHGC3, PFKFB2, PKP2, PLA2G4C, POFUT1, PRB1, PRSS21, PSAT1, PTGDR2, PTGFR, RAB11B,
RNF125, RUNX1, S100A1, SEZ6L, SH3BP2, SLC22A7, SLC2A9, SOD2, SORBS2, SOX10, SPARC, SPATS2L, SPOCK1, SRGAP3, SRPX2, TAGLN3, TIAM2, TIMP3, TMEM40, TMPRSS15, TNC, TRIM29, ZNF362, ZNF493, ZNF518A

Down-regulated or lower (100):
SLC22A14, LZTR1, LY6G6C, GNG3, AUTS2, DHX35, YIF1B, NME5, KIF13A, LIN7A, PORCN, C1QTNF3, GARRE1, DSE, LTBP2, CUL9, GAS2, ZNF365, ACYP2, H2AC13, LMBR1L, ITGA3, PRF1, ACTG2, CASD1,
GLS2, USB1, USP20, RASSF1, CBL, C3orf18, CDKN2D, OVOL1, ATP8B2, CHKB, HERC6, HOXC8, LINC01963, ZNF675, FOCAD, PDK4, ERN2, TUBA3C, CHRNA6, LMTK2, CCDC85C, WDR62, PMCHL1, RPUSD2, AGMAT,
MMP15, IRF6, VEGFB, NTF3, LOC390998, TFAP4, ACADS, MMD, FILIP1L, LOC728498, PRODH, GSTCD, BCORL1, SULT1B1, TFF2, NPFFR1, POLL, KPNA5, SMARCD3, SSBP3, IFI35, F2R, POMT2, SLC12A8, PLA2G15,
PLEKHA2, KLHL25, RAPSN, LOC100286937, ZDHHC11, ZNF551, STAG3L4, BCAS1, C8ORF60, OR1D2, SEMA6D, HDAC11, HOXC5, IL22, S100A9, CES3, LOC100291860, STAB2, MYLK, ALS2CL, SLC8B1, GAMT, POLH, KIR2DS1, ARHGAP45
